Organism: Homo sapiens
Source: Harmonizome dataset Carcinogenome Chemical Perturbation Carcinogenicity Signatures
Set type: small molecule perturbation
Association: gene-small molecule perturbation associations by differential expression of gene following small molecule perturbation
Measurement: gene expression by L1000 assay

Increased expression (15):
- MYLK (myosin light chain kinase)
- CCDC92 (coiled-coil domain containing 92)
- DIPK1A (divergent protein kinase domain 1A)
- ADRB2 (adrenoceptor beta 2)
- P4HTM (prolyl 4-hydroxylase, transmembrane)
- LCN2 (lipocalin 2)
- MELK (maternal embryonic leucine zipper kinase)
- INPP4B (inositol polyphosphate-4-phosphatase type II B)
- HERC6 (HECT and RLD domain containing E3 ubiquitin protein ligase family member 6)
- MLLT11 (MLLT11 transcription factor 7 cofactor)
- GPER1 (G protein-coupled estrogen receptor 1)
- RPL39L (ribosomal protein L39 like)
- MSRA (methionine sulfoxide reductase A)
- MAP7 (microtubule associated protein 7)
- LPAR2 (lysophosphatidic acid receptor 2)

Decreased expression (18):
PCNA, LDHD, HERPUD1, DNAJA3, SLC35F2, CD320, ST6GALNAC2, CNDP2, ADI1, GNAS, ITGB1BP1, IDH1, OXA1L, LAP3, NGRN, LSM5, NRIP1, CDKN1B

Set: CRCGN009_HEPG2_24H:F24
kepone 1.23 um perturbation at 24 h in HEPG2 (Carcinogenome)
